# BRD-K22546959_N-(4-(4-chloro-6-(3-methyl-1H-pyrazol-5-ylamino)pyrimidin-2-ylthio)phenyl)cyclopropanecarboxamide CT-07_A375_24.0_h_10.0_um

Organism: Homo sapiens
Source: Harmonizome dataset LINCS L1000 CMAP Signatures of Differentially Expressed Genes for Small Molecules
Set type: small molecule perturbation
Association: gene-small molecule associations by differential expression of gene following small molecule perturbation
Measurement: gene expression by L1000 assay

Increased expression (54):
- STC2 (stanniocalcin 2)
- GPM6B (glycoprotein M6B)
- TNFRSF10B (TNF receptor superfamily member 10b)
- PHLDA3 (pleckstrin homology like domain family A member 3)
- KRT14 (keratin 14)
- NETO2 (neuropilin and tolloid like 2)
- INHBB (inhibin subunit beta B)
- FGFR2 (fibroblast growth factor receptor 2)
- CDKN1A (cyclin dependent kinase inhibitor 1A)
- ZMAT3 (zinc finger matrin-type 3)
- CEMIP (cell migration inducing hyaluronidase 1)
- ZNF165 (zinc finger protein 165)
- DHRS2 (dehydrogenase/reductase 2)
- TGFBI (transforming growth factor beta induced)
- H2BC12 (H2B clustered histone 12)
- RGCC (regulator of cell cycle)
- GDF15 (growth differentiation factor 15)
- XIST (X inactive specific transcript)
- RPS27L (ribosomal protein S27 like)
- NPTX2 (neuronal pentraxin 2)
- FDXR (ferredoxin reductase)
- H2BC5 (H2B clustered histone 5)
- TOB1 (transducer of ERBB2, 1)
- GADD45A (growth arrest and DNA damage inducible alpha)
- CHAC1 (ChaC glutathione specific gamma-glutamylcyclotransferase 1)
- AHNAK2 (AHNAK nucleoprotein 2)
- H2BC12L (H2B clustered histone 12 like)
- MDK (midkine)
- TFAP2A (transcription factor AP-2 alpha)
- IRF9 (interferon regulatory factor 9)
- SLC35G2 (solute carrier family 35 member G2)
- BTG3 (BTG anti-proliferation factor 3)
- PLA2G4A (phospholipase A2 group IVA)
- CXCL12 (C-X-C motif chemokine ligand 12)
- H2AC6 (H2A clustered histone 6)
- TRIM2 (tripartite motif containing 2)
- COMP (cartilage oligomeric matrix protein)
- SLC25A14 (solute carrier family 25 member 14)
- TPD52L1 (TPD52 like 1)
- IER5 (immediate early response 5)
- CRABP2 (cellular retinoic acid binding protein 2)
- DDB2 (damage specific DNA binding protein 2)
- TRIM22 (tripartite motif containing 22)
- PLCB1 (phospholipase C beta 1)
- PLXNB2 (plexin B2)
- FHL2 (four and a half LIM domains 2)
- FBXL12 (F-box and leucine rich repeat protein 12)
- SESN1 (sestrin 1)
- ADIRF (adipogenesis regulatory factor)
- EFHC1 (EF-hand domain containing 1)
- BAX (BCL2 associated X, apoptosis regulator)
- 1060P11.3
- TP53I3 (tumor protein p53 inducible protein 3)
- ASS1 (argininosuccinate synthase 1)

Decreased expression (38):
ZNF22, IMPA2, MATN2, MBP, LUM, OAT, MYH10, TBC1D4, JADE2, CCND2, AMD1, GOLM1, SPARC, DNAJB6, ENPP2, MSH6, ACSL1, RBM47, GSAP, RPS11, E2F2, RETREG1, CTNNAL1, EPB41L3, IFITM1,
TJP2, COL4A2, CEACAM6, RPS5, CCDC86, CEACAM5, CASP7, PARD3, CTSH, FSTL1, TAX1BP1, CDC20, GSTP1
